Organism: Homo sapiens
Source: Enrichr library LINCS L1000 Chem Pert
Set type: genes differentially expressed after treatment with a drug or compound
Resource: https://clue.io/

Up-regulated or higher (30):
FMO2, EPHA7, PKP3, CSN2, BAHCC1, TBKBP1, ACAA2, CALCRL, ADAM17, COPZ1, NOC2L, PGM1, DPM2, OGFOD1, DYNLT1, PKLR, CSN1S1, ARFRP1, ARHGEF6, ASB4, DSG2, NMT1, DOCK6, EML3, RAB11B,
ASIC2, HLF, CMAS, NR3C1, HNRNPH2

Down-regulated or lower (67):
- ABHD2 (abhydrolase domain containing 2, acylglycerol lipase)
- ACRV1 (acrosomal vesicle protein 1)
- ADCY1 (adenylate cyclase 1)
- AFM (afamin)
- AHCYL2 (adenosylhomocysteinase like 2)
- ANXA2P2 (annexin A2 pseudogene 2)
- ARPC3 (actin related protein 2/3 complex subunit 3)
- ATF4 (activating transcription factor 4)
- ATP2A3 (ATPase sarcoplasmic/endoplasmic reticulum Ca2+ transporting 3)
- BLM (BLM RecQ like helicase)
- BMP3 (bone morphogenetic protein 3)
- BTN2A1 (butyrophilin subfamily 2 member A1)
- CAPN9 (calpain 9)
- CBLB (Cbl proto-oncogene B)
- CDC14A (cell division cycle 14A)
- CDKN1A (cyclin dependent kinase inhibitor 1A)
- CEP43 (centrosomal protein 43)
- CHODL (chondrolectin)
- CLDN18 (claudin 18)
- CTRB2 (chymotrypsinogen B2)
- CYP2W1 (cytochrome P450 family 2 subfamily W member 1)
- DICER1 (dicer 1, ribonuclease III)
- EPB41L1 (erythrocyte membrane protein band 4.1 like 1)
- EPS8 (EGFR pathway substrate 8, signaling adaptor)
- FKBP1A (FKBP prolyl isomerase 1A)
- FSD1 (fibronectin type III and SPRY domain containing 1)
- GNL3L (G protein nucleolar 3 like)
- H4C4 (H4 clustered histone 4)
- IGF2R (insulin like growth factor 2 receptor)
- IL16 (interleukin 16)
- JAK3 (Janus kinase 3)
- KAT7 (lysine acetyltransferase 7)
- KERA (keratocan)
- KHDRBS3 (KH RNA binding domain containing, signal transduction associated 3)
- KIAA0319L (KIAA0319 like)
- KIF22 (kinesin family member 22)
- MAGOHB (mago homolog B, exon junction complex subunit)
- MMP2 (matrix metallopeptidase 2)
- MOCS2 (molybdenum cofactor synthesis 2)
- NRF1 (nuclear respiratory factor 1)
- PCLAF (PCNA clamp associated factor)
- POLR1HASP (POLR1H antisense, pseudogene)
- PPID (peptidylprolyl isomerase D)
- PPP2R5D (protein phosphatase 2 regulatory subunit B'delta)
- PPWD1 (peptidylprolyl isomerase domain and WD repeat containing 1)
- PRPF18 (pre-mRNA processing factor 18)
- PRY (PTPN13 like Y-linked)
- PTPN13 (protein tyrosine phosphatase non-receptor type 13)
- SEC63 (SEC63 protein translocation regulator)
- TANC2 (tetratricopeptide repeat, ankyrin repeat and coiled-coil containing 2)
- TBC1D31 (TBC1 domain family member 31)
- TLE1 (TLE family member 1, transcriptional corepressor)
- ZNF783 (zinc finger protein 783)
- ZNF79 (zinc finger protein 79)
- ZNF839 (zinc finger protein 839)
- ZNF84 (zinc finger protein 84)
- ZNF93 (zinc finger protein 93)
- ZNHIT1 (zinc finger HIT-type containing 1)
- ZNHIT2 (zinc finger HIT-type containing 2)
- ZNHIT6 (zinc finger HIT-type containing 6)
- ZNRF4 (zinc and ring finger 4)
- ZP2 (zona pellucida glycoprotein 2)
- ZPBP (zona pellucida binding protein)
- ZRSR2 (zinc finger CCCH-type, RNA binding motif and serine/arginine rich 2)
- ZSCAN12 (zinc finger and SCAN domain containing 12)
- ZSCAN16 (zinc finger and SCAN domain containing 16)
- ZYX (zyxin)

Gene set: CPC012 HCC515 6H-BRD-K81441552-10.0
